# chlorzoxazone

Organism: Homo sapiens
Source: Harmonizome dataset LINCS L1000 CMAP Chemical Perturbation Consensus Signatures
Set type: small molecule perturbation
Association: gene-small molecule associations by differential expression of gene following small molecule perturbation
Measurement: gene expression by L1000 assay

A member of the class of 1,3-benzoxazoles that is 1,3-benzoxazol-2-ol in which the hydrogen atom at position 5 is substituted by chlorine. A centrally acting muscle relaxant with sedative properties, it is used for the symptomatic treatment of painful muscle spasm. (Chemical Entities of Biological Interest Ontology, CHEBI_3655)

Increased expression (13):
- SIRT3 (sirtuin 3)
- PAX5 (paired box 5)
- TSPAN4 (tetraspanin 4)
- TNFRSF21 (TNF receptor superfamily member 21)
- EGR1 (early growth response 1)
- ZNF460 (zinc finger protein 460)
- EFHC1 (EF-hand domain containing 1)
- ADAMTS3 (ADAM metallopeptidase with thrombospondin type 1 motif 3)
- NFATC1 (nuclear factor of activated T cells 1)
- CD81 (CD81 molecule)
- CD19 (CD19 molecule)
- VPREB3 (V-set pre-B cell surrogate light chain 3)
- SHOX2 (SHOX homeobox 2)

Decreased expression (39):
- NPEPL1 (aminopeptidase like 1)
- CSRP1 (cysteine and glycine rich protein 1)
- ACAT2 (acetyl-CoA acetyltransferase 2)
- UNC13A (unc-13 homolog A)
- CASP10 (caspase 10)
- MAP2K5 (mitogen-activated protein kinase kinase 5)
- GP1BB (glycoprotein Ib platelet subunit beta)
- ZNF646 (zinc finger protein 646)
- SIX5 (SIX homeobox 5)
- ZFHX2 (zinc finger homeobox 2)
- AOC4P (amine oxidase copper containing 4, pseudogene)
- MATK (megakaryocyte-associated tyrosine kinase)
- GGTLC2 (gamma-glutamyltransferase light chain 2)
- TRIM17 (tripartite motif containing 17)
- RPAP2 (RNA polymerase II associated protein 2)
- ETV7 (ETS variant transcription factor 7)
- NOX5 (NADPH oxidase 5)
- KCNQ1DN (KCNQ1 downstream neighbor)
- PKP1 (plakophilin 1)
- GDF2 (growth differentiation factor 2)
- CTAGE9 (CTAGE family member 9)
- CNPY4 (canopy FGF signaling regulator 4)
- ELAVL3 (ELAV like RNA binding protein 3)
- NR1I2 (nuclear receptor subfamily 1 group I member 2)
- PRUNE2 (prune homolog 2 with BCH domain)
- NGF (nerve growth factor)
- PCDH1 (protocadherin 1)
- EVX1 (even-skipped homeobox 1)
- ZNF205 (zinc finger protein 205)
- AGAP2 (ArfGAP with GTPase domain, ankyrin repeat and PH domain 2)
- SLC30A3 (solute carrier family 30 member 3)
- FKBP6 (FKBP prolyl isomerase family member 6 (inactive))
- WFDC8 (WAP four-disulfide core domain 8)
- CLCN1 (chloride voltage-gated channel 1)
- DGCR5 (DiGeorge syndrome critical region gene 5)
- RFPL3 (ret finger protein like 3)
- PICK1 (protein interacting with PRKCA 1)
- ARVCF (ARVCF delta catenin family member)
- ID4 (inhibitor of DNA binding 4)
